Gene set: LJP006 HS578T 24H-AZD-5438-1.11
Species: Homo sapiens
Database: Enrichr library LINCS L1000 Chem Pert
Set type: genes differentially expressed after treatment with a drug or compound
Resource: https://clue.io/

Up-regulated or higher (97):
EGLN3, MGAM, SLC2A1, ARL4C, CTSG, DDC, MME, PRR7, RSL1D1, RXYLT1, CXCR4, ANK2, SCG5, CCNB1IP1, STC1, COXFA4L2, CA9, GPC3, MAOB, PRAME, SLC39A4, EGFL6, SERPINA1, BHLHE41, BHLHE40,
DYRK3, TRPS1, PBLD, NEBL, SPINK2, AOC1, CCL20, LTF, C3, DNAJB6, PDXK, SLC3A1, AREG, ENO2, GLS, SPINT2, CPVL, PDZK1, CHST15, SDC1, LRRC8D, SELENOP, F12, DACH1, HILPDA,
FMOD, SLC16A3, ADO, SPAG4, CDCP1, IL6R, GUCY1A1, CA12, TLCD3A, ADH1B, H2BC5, CPE, CRABP1, GFUS, CA2, DUSP6, CXCL13, EVI2B, FAS, CYB5R1, FMO1, CXCL14, OGN, ENPEP, AK4,
MAF, IVNS1ABP, EGR2, VAV3, UGT2B28, CFB, TNS1, GALNT14, TGFB3, CSTA, F2RL1, IGF1, DSP, PPIF, DUSP4, CHRDL1, SEMA3C, TMEM45A, TRAPPC6A, ALOX5, TGFA, S100A8

Down-regulated or lower (66):
- FYN (FYN proto-oncogene, Src family tyrosine kinase)
- JARID2 (jumonji and AT-rich interaction domain containing 2)
- BTG1 (BTG anti-proliferation factor 1)
- CAVIN2 (caveolae associated protein 2)
- LMNA (lamin A/C)
- NCAPG (non-SMC condensin I complex subunit G)
- SOX4 (SRY-box transcription factor 4)
- NR1D2 (nuclear receptor subfamily 1 group D member 2)
- HMGCS1 (3-hydroxy-3-methylglutaryl-CoA synthase 1)
- PLK1 (polo like kinase 1)
- TGIF1 (TGFB induced factor homeobox 1)
- PDLIM1 (PDZ and LIM domain 1)
- PCCB (propionyl-CoA carboxylase subunit beta)
- SERPINB9 (serpin family B member 9)
- TUBB4B (tubulin beta 4B class IVb)
- RHOB (ras homolog family member B)
- SKP1 (S-phase kinase associated protein 1)
- GADD45B (growth arrest and DNA damage inducible beta)
- CDKN1B (cyclin dependent kinase inhibitor 1B)
- CDC42 (cell division cycle 42)
- AK1 (adenylate kinase 1)
- CDKN1A (cyclin dependent kinase inhibitor 1A)
- SLC7A11 (solute carrier family 7 member 11)
- PDCD4 (programmed cell death 4)
- JUND (JunD proto-oncogene, AP-1 transcription factor subunit)
- TMEM50A (transmembrane protein 50A)
- PFDN4 (prefoldin subunit 4)
- KIF20A (kinesin family member 20A)
- APOBEC3B (apolipoprotein B mRNA editing enzyme catalytic subunit 3B)
- EIF5A (eukaryotic translation initiation factor 5A)
- GATA6 (GATA binding protein 6)
- HNRNPH1 (heterogeneous nuclear ribonucleoprotein H1)
- HPGD (15-hydroxyprostaglandin dehydrogenase)
- IGF1R (insulin like growth factor 1 receptor)
- LSS (lanosterol synthase)
- COL5A2 (collagen type V alpha 2 chain)
- H2AZ2 (H2A.Z variant histone 2)
- TGFBR3 (transforming growth factor beta receptor 3)
- DLGAP5 (DLG associated protein 5)
- RHOBTB3 (Rho related BTB domain containing 3)
- LDLRAP1 (low density lipoprotein receptor adaptor protein 1)
- BAMBI (BMP and activin membrane bound inhibitor)
- MYLK (myosin light chain kinase)
- STMN1 (stathmin 1)
- RPS27L (ribosomal protein S27 like)
- PTTG1 (PTTG1 regulator of sister chromatid separation, securin)
- SPP1 (secreted phosphoprotein 1)
- GALC (galactosylceramidase)
- ID2 (inhibitor of DNA binding 2)
- SGK1 (serum/glucocorticoid regulated kinase 1)
- ABL1 (ABL proto-oncogene 1, non-receptor tyrosine kinase)
- IL6ST (interleukin 6 cytokine family signal transducer)
- MARCKSL1 (MARCKS like 1)
- ARHGEF12 (Rho guanine nucleotide exchange factor 12)
- HNRNPA0 (heterogeneous nuclear ribonucleoprotein A0)
- CBR3 (carbonyl reductase 3)
- MAN1C1 (mannosidase alpha class 1C member 1)
- NBN (nibrin)
- CD55 (CD55 molecule (Cromer blood group))
- DLC1 (DLC1 Rho GTPase activating protein)
- EPS8 (EGFR pathway substrate 8, signaling adaptor)
- CITED2 (Cbp/p300 interacting transactivator with ED-rich tail 2)
- JADE2 (jade family PHD finger 2)
- ADCY1 (adenylate cyclase 1)
- KLF2 (KLF transcription factor 2)
- SRC (SRC proto-oncogene, non-receptor tyrosine kinase)
